Organism: Homo sapiens
Source: Harmonizome dataset Carcinogenome Chemical Perturbation Carcinogenicity Signatures
Set type: small molecule perturbation
Association: gene-small molecule perturbation associations by differential expression of gene following small molecule perturbation
Measurement: gene expression by L1000 assay

Increased expression (100):
- AGR2 (anterior gradient 2, protein disulphide isomerase family member)
- TXNRD1 (thioredoxin reductase 1)
- CCDC92 (coiled-coil domain containing 92)
- HBA1 (hemoglobin subunit alpha 1)
- PRAF2 (PRA1 domain family member 2)
- MTHFD2 (methylenetetrahydrofolate dehydrogenase (NADP+ dependent) 2, methenyltetrahydrofolate cyclohydrolase)
- GLRX (glutaredoxin)
- STXBP1 (syntaxin binding protein 1)
- PYCR1 (pyrroline-5-carboxylate reductase 1)
- GFPT1 (glutamine--fructose-6-phosphate transaminase 1)
- ASNS (asparagine synthetase (glutamine-hydrolyzing))
- TCTN1 (tectonic family member 1)
- TRIB3 (tribbles pseudokinase 3)
- CEP57 (centrosomal protein 57)
- GARS1 (glycyl-tRNA synthetase 1)
- TWF2 (twinfilin actin binding protein 2)
- POLD4 (DNA polymerase delta 4, accessory subunit)
- CEMIP2 (cell migration inducing hyaluronidase 2)
- DUSP4 (dual specificity phosphatase 4)
- PCK2 (phosphoenolpyruvate carboxykinase 2, mitochondrial)
- TIMM17B (translocase of inner mitochondrial membrane 17B)
- INSIG1 (insulin induced gene 1)
- LGMN (legumain)
- SPAG4 (sperm associated antigen 4)
- TM9SF3 (transmembrane 9 superfamily member 3)
- ACAA1 (acetyl-CoA acyltransferase 1)
- S100A4 (S100 calcium binding protein A4)
- ST6GALNAC2 (ST6 N-acetylgalactosaminide alpha-2,6-sialyltransferase 2)
- DUSP6 (dual specificity phosphatase 6)
- PHGDH (phosphoglycerate dehydrogenase)
- ZCCHC24 (zinc finger CCHC-type containing 24)
- GOLGB1 (golgin B1)
- SERPINE1 (serpin family E member 1)
- SLC1A4 (solute carrier family 1 member 4)
- VSIG2 (V-set and immunoglobulin domain containing 2)
- TSTD1 (thiosulfate sulfurtransferase like domain containing 1)
- TARS1 (threonyl-tRNA synthetase 1)
- TRIB1 (tribbles pseudokinase 1)
- SHMT2 (serine hydroxymethyltransferase 2)
- MKNK2 (MAPK interacting serine/threonine kinase 2)
- XPOT (exportin for tRNA)
- SQSTM1 (sequestosome 1)
- BAD (BCL2 associated agonist of cell death)
- STUB1 (STIP1 homology and U-box containing protein 1)
- COPZ1 (coat protein complex I subunit zeta 1)
- RRAGA (Ras related GTP binding A)
- AARS1 (alanyl-tRNA synthetase 1)
- CSNK1E (casein kinase 1 epsilon)
- HDLBP (high density lipoprotein binding protein)
- RAB5B (RAB5B, member RAS oncogene family)
- MACROD1 (mono-ADP ribosylhydrolase 1)
- METRN (meteorin, glial cell differentiation regulator)
- SLC7A11 (solute carrier family 7 member 11)
- TPCN1 (two pore segment channel 1)
- INTS3 (integrator complex subunit 3)
- VAT1 (vesicle amine transport 1)
- IER3 (immediate early response 3)
- BAMBI (BMP and activin membrane bound inhibitor)
- ATXN2 (ataxin 2)
- MYC (MYC proto-oncogene, bHLH transcription factor)
- RAB21 (RAB21, member RAS oncogene family)
- LRP10 (LDL receptor related protein 10)
- RTN3 (reticulon 3)
- CKAP4 (cytoskeleton associated protein 4)
- SLC2A6 (solute carrier family 2 member 6)
- ATP2B1 (ATPase plasma membrane Ca2+ transporting 1)
- NUCB2 (nucleobindin 2)
- G0S2 (G0/G1 switch 2)
- CARS1 (cysteinyl-tRNA synthetase 1)
- ATP5IF1 (ATP synthase inhibitory factor subunit 1)
- LPGAT1 (lysophosphatidylglycerol acyltransferase 1)
- GOLGA3 (golgin A3)
- FAM50A (family with sequence similarity 50 member A)
- SERPINE2 (serpin family E member 2)
- DUSP5 (dual specificity phosphatase 5)
- PSAT1 (phosphoserine aminotransferase 1)
- SHC1 (SHC adaptor protein 1)
- ANXA5 (annexin A5)
- AFTPH (aftiphilin)
- RABAC1 (Rab acceptor 1)
- RABGEF1 (RAB guanine nucleotide exchange factor 1)
- RBCK1 (RANBP2-type and C3HC4-type zinc finger containing 1)
- SKIC2 (SKI2 subunit of superkiller complex)
- WDR19 (WD repeat domain 19)
- CREB3L2 (cAMP responsive element binding protein 3 like 2)
- NCOA3 (nuclear receptor coactivator 3)
- SLC50A1 (solute carrier family 50 member 1)
- SLC3A2 (solute carrier family 3 member 2)
- CHIC2 (cysteine rich hydrophobic domain 2)
- WDR13 (WD repeat domain 13)
- ZFC3H1 (zinc finger C3H1-type containing)
- IGF2BP2 (insulin like growth factor 2 mRNA binding protein 2)
- NACC2 (NACC family member 2)
- FHL2 (four and a half LIM domains 2)
- BBOF1 (basal body orientation factor 1)
- ELAVL3 (ELAV like RNA binding protein 3)
- ACADVL (acyl-CoA dehydrogenase very long chain)
- HOXA10 (homeobox A10)
- CIRBP (cold inducible RNA binding protein)
- ABCC5 (ATP binding cassette subfamily C member 5)

Decreased expression (185):
KIF20A, CDC45, DCK, ADRB2, GINS3, IARS2, PSRC1, CCDC86, TXNDC9, BIRC5, POLE2, STMN1, CCNB2, CDK1, UBE2C, TARBP1, CBR3, PLK1, PLSCR1, NUSAP1, SESN1, CCNA2, NUP85, ERCC6L, LMAN2L,
POLE, CDCA8, KIF4A, ASPM, ZDHHC6, YKT6, CCNB1, CDCA3, NCAPG2, CSTF2, RFC2, NEIL3, RFC3, RBL1, DARS2, THUMPD2, LMNB1, MYBL2, PRRG4, SRP9, SPC25, FIRRM, SMNDC1, NELL1, TPGS1,
BID, EXO1, CIAPIN1, NEK2, DSN1, GABPA, GINS2, LINS1, HJURP, NUP88, CHAF1B, GINS1, PCNA, ZNF26, MAD2L1, OIP5, TUBB6, PRR15L, TRAIP, ZNF274, POLR2D, ZBED8, MCM6, NCS1, PIGG,
ATG5, ASF1B, PARP2, SRSF2, CDK4, AURKA, POLA2, SNRPE, LIPT1, NCAPH, GEMIN2, DTL, PTGER2, CDC25C, C1QBP, NOTCH1, UBIAD1, BRCA1, IVL, VANGL1, ALKBH1, TAF1A, GNPDA1, DUOX1, FOXM1,
MYO19, PGAM4, POLE3, MCM3, RAPGEFL1, KIF18B, PDSS1, KANSL1, SCYL3, MRPL39, PSMC3IP, AK8, BCS1L, RPA3, TUBGCP5, DEPDC1, POLA1, RPE, TMEM11, CDC7, NEMP1, PPEF1, PRMT7, NSUN3, TMEM177,
TUBGCP4, SHCBP1, TIMM8A, HOMER3, TROAP, CENPX, MAPKAPK3, ABI3BP, HMGB1, DDX39A, DNASE1L3, TREM1, DNAJA3, GUCY1B1, LHX2, SMPD4, TEX15, DCLRE1B, KIF11, BRF2, CCNF, EEF1AKMT3, STAB2, HTR1E, GFI1,
KIFC1, BORA, CPAP, USP1, CDC23, TPX2, EXOSC9, XPO4, SV2B, ZNF529, LOC128966601, SMYD2, HMMR, STAB1, TOP2A, RMI1, MCM5, KNTC1, POLR1F, KIF15, DTYMK, KCNN1, RAD51AP1, ARHGAP15, RRS1,
ADI1, TFCP2L1, WDR76, PIMREG, GPR171, IFRD2, MRPL15, UBXN8, MED7, CD81

Gene list: CRCGN015_MCF10A.WT.HP_24H:H01
3,3'-dimethoxybenzidine.2hcl 101.47 um perturbation at 24 h in MCF10A.WT.HP (Carcinogenome)
